# CRCGN015_MCF10A.TP53.M_24H:E17

Organism: Homo sapiens
Source: Harmonizome dataset Carcinogenome Chemical Perturbation Carcinogenicity Signatures
Set type: small molecule perturbation
Association: gene-small molecule perturbation associations by differential expression of gene following small molecule perturbation
Measurement: gene expression by L1000 assay

propyl gallate 33.49 um perturbation at 24 h in MCF10A.TP53.M (Carcinogenome)

Increased expression (1000):
DUSP11, RRS1, STK10, LGMN, GATA2, TRAPPC6A, USP7, UGDH, KDM5D, HMOX1, FOS, USP9Y, DDX3Y, STAU2, NUCB2, EIF1AY, KIT, TMEM186, ACTG2, PRKX, NLGN4Y, CHIC2, EMCN, IGFBP3, KRT23,
GRB7, TTC13, HERC6, ZFY, CRELD2, NOTCH1, FBLN2, CRISP3, COL15A1, FRZB, MMRN2, WASF3, CPA4, SLC35A1, LYN, METTL25B, NXF2B, BAMBI, PTGER2, PGAP3, SYF2, DKK3, FXYD6-FXYD2, CPM, SDF2L1,
BEX4, DCN, KLRG1, POMC, ADGRL4, SOX13, KANK1, CUTA, S1PR4, GPRASP1, SLC1A6, CCNF, STON1, ACTL8, LUM, ISOC1, JMJD4, INAVA, SLC26A6, PIGN, MPO, KLHL3, CRYM, ISG15, KCNH2,
CNN1, GBE1, PRTN3, RAI2, KCNK5, MUTYH, PDXDC1, PLA2G4A, TMEM212, NUP133, NPIPA6, SLC29A2, MAPK12, LRRC14, ETS1, TRAPPC14, MARK3, ESRP2, RNF146, TRMT1L, UPK1A, MANSC1, TXNRD1, AZGP1, GFOD1,
FSHB, AOC3, GIMAP6, SEMA4A, CAPRIN2, CLDN8, DUSP28, ACSM3, FLNC, TMEM40, SLC6A13, ZNF804A, MEIS1, GABRP, C5, FGF18, TZMP1, TBC1D31, SMC6, SCGB2A1, SLC22A17, LRRC49, TCF7L1, UTY, EIF2AK3,
CCL14, KCNG1, TMEM35B, AMMECR1, PATJ, MYLK3, INSRR, PLAAT2, STBD1, ALAS1, TM7SF3, AMT, ARHGAP8, OVGP1, WFDC1, PLPPR3, ARHGAP17, FRS2, USP6NL, LRRN2, JRK, REXO5, PLPBP, CAMK2N1, NLGN3,
ARAP3, CAB39L, COL3A1, SETD6, RAPGEF1, PRRG2, ANGPT2, LOC102724023, CSPP1, PNPLA3, CD37, MECOM, ZNF91, POLI, RNASE4, PLGLB2, IFIT1, ANTKMT, DHX57, NFASC, CDK3, ZNF257, PODXL, FMO5, APOBR,
ORM1, CYP4F3, GHR, HPGD, PKD1, SBDS, CALCOCO1, WIF1, MYO6, EEF1AKMT4-ECE2, COG7, ZFR2, HPGDS, CEBPD, SULF1, CPLX3, SMIM40, CES1, ENOSF1, TRIM11, RNASE2, MT-ND5, ITGA1, SCCPDH, PLA1A,
PDIA6, ABCC10, CCPG1, LMAN1L, TAF5, SMIM41, ZDHHC14, KIF13A, FABP3, SCG3, RNF122, ZNF362, CD22, KATNIP, FAM234B, MYO1F, BAHD1, CSAD, MEF2C, SYP, CNKSR1, MANF, PPARD, CADPS2, MYH11,
PRKG2, EMC2, MYC, HAO2, DCAKD, NPTXR, POU2F1, MS4A2, KCNMB1, TRIM56, ZNF500, SULT1A2, C1R, ZCCHC2, TERF1, CNPY4, COL2A1, OLFML1, IL33, ARHGEF9, ABCC8, TEK, SEMA3E, UNC13A, RIMS1,
DIO3, CSDC2, TGFBR3, SLC35E2B, EGFL6, GMIP, GDF11, CDC42BPA, MCOLN3, ATG16L1, IGF1, IL36A, LILRB5, SPTBN4, ASIC4, AVIL, CRABP2, NR2F1, SLC5A5, VOPP1, CELSR2, DES, FGF3, LGALS12, IHH,
ZNF197, CRX, BET1, PKIG, ARMCX5-GPRASP2, SOD3, FBXO3, SLC47A1, GNRH2, HEY2, WASHC5, CACNG1, CUL3, GDF7, ATP8B2, EXO5, PCOLCE, FLCN, HBB, TBX3, MSH5, LOC128125814, PGAP4, DRAM1, LHX1,
KDM6B, MMP23B, RAD54L, ERBB4, CRABP1, SEC63, SLC2A10, KDM4C, PPFIA4, CEACAM1, UPK2, PLA2G4B, METTL22, SCN4A, IQCK, SACK1E, ITGA2, FRMD4A, IFT38, NOVA2, KLHL12, TBC1D8B, RBM41, RALYL, RWDD3,
POLH, GALR1, PHYHIP, FRMD1, ASPN, PLCL1, DIPK1A, RIMBP2, MMP9, SLC35C1, CDH5, ZNF248, FCER1A, LMOD1, HPX, MGP, ANG, ABCC1, BICRAL, MMP11, ORAI3, CDH10, PLXNA2, ZMYND8, BMP4,
MSMB, CHP2, PSG7, CPQ, FAM110D, NTF3, KRT86, SEMA3F, SPSB1, GUCA2A, CARD8, EDEM3, ARFGEF1, CCR3, NINL, RANBP17, TSHZ2, ZNF224, IQSEC1, TDP2, SYNM, ATP6V1B1, ELMO1, GSDMB, EDNRA,
PSG2, RAPGEF4, DBF4B, PMCH, CSH2, PDGFB, LSM8, MAN2C1, SCUBE2, SEC14L4, BIRC7, GZMM, ST6GAL1, TBX5, SPRY4, OSBPL1A, SDC3, ORM2, PZP, HMHB1, DGKA, CLCN1, IGSF1, SALL2, ST8SIA5,
ITGB1BP2, SLC2A11, PLN, PCOLCE2, BTG1, LOC100652777, DGKH, ZIC4, HMX1, RAI14, AIFM2, ATP6V0A4, CREB3L2, NPIPB4, CD48, ACVR2A, ACSL5, ARHGAP5, FSTL4, CNGA1, TRANK1, BCL2L11, BCL2, LCMT1, MCTP1,
CCN2, PECR, SLC12A1, TIMP2, ZBP1, ACTR8, THY1, EEF1AKMT3, MYO15A, DNAJB9, RECK, PLA2G7, TERT, ARMC8, LZTS3, ECM2, EXOSC7, STX4, MGAT5, NKAIN1, SEMA4C, DCAF13, ASB13, ZNF155, DENND2A,
CSHL1, UGGT2, MC1R, EEF2KMT, PITX3, NPHS1, CBX7, PBX1, PTK2B, RAD52, CA10, ARHGAP6, COBLL1, POPDC2, PCDH1, ASAP2, ARSA, MUC1, ABHD6, PCDH12, CSNK1G3, TCEAL2, DPP4, GRK5, KCNAB1,
PDZRN3, PPP1R13B, THSD7A, WNT2, MOGAT3, REV3L, ETNK2, PAMR1, FGF14, ERLIN2, WRNIP1, CCDC30, GH2, FAM107A, RIT2, CFHR2, EML1, CEMP1, TWSG1, UGP2, EPAS1, RAMP2, PPL, EMP2, ZNF44,
ZNF34, RRAGD, AVPR2, ERMAP, SLC4A3, CD52, SRD5A2, CYP4B1, MARCHF2, VPS13A, GLRX, ENPEP, TRPS1, FLT1, CD177, TTC17, OBP2B, ACSL3, UGT1A8, ELMO3, NT5E, GH1, PTPRB, TRIM39-RPP21, BLK,
ABCA5, STAP1, RSL1D1, ZNF623, OTUD7B, COL9A1, GRIA1, CYB561, TBL1XR1, HS3ST3A1, ALPL, KIAA0040, TCF21, ZNF692, HSD17B6, ACKR2, MOGS, SERPINA6, HSD17B2, RNLS, BCL2L2, MYCL, KCNJ1, PAX5, CREB3L1,
KLF1, PPP1R12B, DZIP3, MUC3B, FAM193B, TSC2, SPATA7, TEAD3, GREM1, ABCB11, SCN2A, ITFG2, TNFSF14, LETMD1, SLCO2A1, NMRK2, ANXA9, KCNN3, KDR, PLEKHA8, OGN, ALPK1, MAOB, ITM2C, STK38,
TRPM1, UMOD, WFS1, IFT140, TMEM80, MYF5, ISL1, RMC1, GCHFR, ZNF385D, LMBR1L, RARA, CORO2A, CTCF, KLK2, DCTN1, PIGB, PRSS8, MAVS, PPOX, NPDC1, SLC4A8, CA4, FRAT1, RIGI,
PARVA, DUSP9, SEMG1, CST1, TAPBPL, MID2, WWP1, IFT70A, MMP28, PAGE1, DMAP1, PRDM10, SNAI2, OPRK1, IFFO1, BOLA2B, MARK1, TNR, ZNF613, BARX1, CKAP4, NIT1, OR2H2, TACSTD2, CMA1,
ZNF516, TSPAN31, AKR1C4, ERCC4, ADM2, PHF20L1, LIN9, VTN, ST3GAL6, DDX60, PEX2, DNAAF3, PGR, PKP2, CD248, VWA7, SEMA3G, HSPA6, ACOT13, FLT4, SCNN1B, GYPC, GHRHR, PRAMEF10, CCL4,
TBX19, NPAS1, ZSCAN9, PRDM9, CFAP43, CA7, KLF3, CREBBP, ZDHHC13, ABLIM3, GIMAP4, GATM, CLDN9, CACNB3, EDN2, LPAR3, TBL1Y, SPAG8, GREB1, OSGIN1, FETUB, CTSA, ZSCAN26, IL37, KRT15,
DOC2B, BAIAP3, MFGE8, BBS10, JPH3, PIK3CA, LOC102725023, YIPF4, LOC124907837, MAPK8IP1, A2M, NXF3, NALF1, BUB1B, SLC5A6, FGF17, MOSPD1, MAPK8IP3, SDF2, CA6, DRC3, CCDC69, NOTCH4, TBX6, GPRC5B,
DPEP1, ATRAID, PSG5, HUNK, OR7C1, ADAMTS8, UPK3A, ROCK2, COL16A1, DTX4, ACYP2, SSR4, EIF2AK2, TOPBP1, RGPD1, APOD, FRRS1L, PAFAH2, TMEM223, APOE, APOM, PLEKHM1, RGS16, CORIN, SOX2,
TEP1, OR3A2, SEC62, CEACAM4, S100G, GRAMD1C, BET1L, ZNF253, ELF5, TSC22D3, FAIM, LRRC32, DUSP12, WSCD1, GPR15, ICAM4, ZC3H7A, PERP, RBM22, CDKN2B, TPM1, DSTYK, TCF20, MMP1, RSAD2,
MMAB, BTBD7, ZNF132, SGSM2, SOX14, VTCN1, SLAMF1, MGST2, GBA1, ACSM1, FGF21, HOXD12, GBA3, RPL3L, TRIM49B, VSIG10, PLXDC1, TFR2, ACAD10, MYCT1, RAG2, RPS6KA6, TMEM158, MTARC1, PKMYT1,
ADAMTSL2, CTC1, NUCKS1, FBXL8, POU3F4, GBX2, NMRK1, LRAT, AMELY, DTX3, CNNM4, LARGE1, ADGRG3, ZNF354A, ETV2, MTFR1, ORC3, RND1, ERG, PAGE4, GSTA1, CHKB, PNMA3, SIX3, ZFPM2,
CLDN16, LRRC8D, TRA2A, POLK, ZNF493, RPS6KA2, ASPH, ITGA7, TMLHE, SUSD6, GABRA6, IFNAR1, TPST1, ZNF688, KANK3, CP, APCS, SLC11A2, B4GALT4, AZU1, ETV3, OSR2, PABPN1, TM6SF1, HIF3A,
PCDHA2, CPAMD8, GJA8, MATN2, OXCT2, NKG7, TCEAL9, GATA3, C3AR1, ACP3, CABP2, ARHGEF15, SRRM2, MEIS2, INA, TDRD3, GUCA2B, AQP7, TLE6, MYH15, ADAMTS9, CAPN15, CACNA1S, TDRD12, PLCG2,
GJA4, HSD11B2, SYNPO2L, ESM1, CCNH, RAB26, L3MBTL1, LOXL1, GALNT6, GPR4, FBXO41, ANKRD40CL, PKIA, MDM4, AGTR2, ZXDB, RGCC, SEC61G, SERPINA5, RFTN1, LITAF, NANOS1, RPS4Y1, NFKBIL1, SPIDR,
ADAMTS6, TP53I11, CTPS2, KRCC1, SLC22A8, KLKB1, SHBG, GCG, PSMD10, CHD7, TMSB4Y, TMEM39A, FGF20, CCDC71, NECAP1, TTC9, CRTAC1, SLC35A3, SLC18A2, INSR, KRT35, SP100, SFRP1, TAS2R9, ZNF141,
SPRED2, CLEC1B, CACNB4, STYK1, OPCML, TRIM52, FGR, DYSF, MEOX1, DCAF4, TAAR2, RGS9BP, MASP1, ZBED8, CFI, SRI, DNAJB5, SCIN, NOS1AP, FRY, CEP162, CRTC1, NFATC4, ZBTB7A, NR5A2,
TSHB, ZMIZ1, LRRC1, PDLIM3, CYP26A1, REC8, LBP, PRSS23, KCNJ14, CPE, IRF6, OLFM4, AEBP1, DELE1, IL5RA, NBEA, OXT, CNTN1, EPCAM, MYNN, FASLG, TRO, NFIA, SLC6A16, DBH,
SERPING1, POU1F1, CLCA2, LMBRD1, CYP4F12, EBAG9, SCN8A, RORC, HOOK3, UCMA, KCNF1, GPR176, PLG, NOL6, RUBCNL, GLT8D2, PHC3, CYP4F11, DNAI4, KHDRBS3, PRSS16, CDKL5, TMEM151B, KRT13, GPSM3,
HTR1E, BTG2, DDHD2, POLR3E, ZNF440, CD2BP2, SHC3, FGG, RAB40A, SEC24D, LNX1, CHST12, ACVRL1, SCGB1D2, TAF1C, FMOD, MAIP1, COLQ, STIMATE, SENP7, UCP3, ZNF721, COL9A2, SAMD14, MPPED2

Decreased expression (667):
HMG20B, CCNB1, DCK, THAP11, CD81, GRWD1, CLPX, MRPL12, STMN1, TACC3, LOC124905557, CCNB2, RFC2, CSK, AP2M1, SMC1A, UBA1, SMN2, MAP4K4, CDKN3, RBM42, RNASE7, PBK, UBA2, EIF3B,
RNF220, MCM3, UBE2C, CIAPIN1, DLGAP5, BIRC5, OAT, MCOLN1, ILK, UBE2S, DDIT4, JPT1, PFN1, RACGAP1, GFUS, KIF14, RPL39L, CBX3, SUZ12, SASH3, KCTD5, GPS1, CD320, OXCT1, LAGE3,
TUBG1, TRIM28, CDK7, MAD2L1, HSPBP1, OXSR1, PRMT5, GRSF1, ABCE1, CCNA2, IDH3A, CDCA4, TPK1, MRPS2, HRAS, CDC20, POLR1A, TUBA4A, PTTG1IP, POLE3, MAEA, CBX1, ABHD17A, AURKA, HDAC2,
TARS1, FKBP14, RCC1L, SHCBP1, GET3, PSMD8, UBE2M, FLT3, FKBP3, LRRC59, RPP30, PRPF38B, EIF2B1, LDHD, RUVBL2, HSD17B10, C1GALT1, AAAS, POLE, PSMG1, RPS6KB2, LOC128031832, SRRD, TIPIN, SDHB,
KDM6A, CRLF3, CLTC, CPEB1, BASP1, SERBP1, ERBIN, PSMD13, PGAM4, PSD3, GPN3, SLC17A9, NPTN, MIDEAS, DTYMK, SLC30A5, VTA1, BIK, PRC1, ZRSR2, LGALS3BP, ADGRE1, INTS15, YKT6, POLE2,
GEMIN4, DUSP14, RIC8A, AP1B1, RUVBL1, VPS26A, DRAP1, PARP1, TMX1, PTBP1, CKAP2, SLCO1B3, MCM5, KIF20A, RAB22A, OAZ1, SERF1A, ACTR10, NLRP2B, NEFL, UBFD1, GINS3, PTGES3, HMMR, GTF2A2,
USP39, SACS, EZH2, CD151, NUP43, PSMA4, KIF23, SLC35F2, PHB1, SGK1, GLOD4, RANGAP1, CEP55, RPS6KC1, NUP85, HMGN1, HGS, NDUFV1, TOP2A, AKT1, GAS2L1, NUP155, PPP1R14B, ATP5F1B, CNN2,
PSMB8, NUSAP1, DIMT1, TXNDC9, HNRNPF, SNUPN, PLCB3, COPZ1, KCTD12, POLR2H, PRKCH, PFDN1, CDK4, CCT3, TMEM11, TGFBI, SRSF9, FASTKD5, LOC124908558, SUV39H1, RTCB, NCAPG2, RALY, HLTF, ECT2,
GSTP1, POLR3D, ASCC3, TMEM43, CCND3, ENOPH1, HCFC2, PRPF4, MBIP, PFKP, ARPC1A, PSMD9, CKS2, UBXN6, SNRPB, MAP3K6, CORO1C, CTPS1, IMP4, MEX3D, PTOV1, CHAF1B, SNX11, EXOSC9, CENPN,
PPIF, MCCC2, MAP3K14, EXOSC4, PPP2R1A, POLR2D, HAVCR1, ZEB2, AP5M1, NPLOC4, TDRD7, CIB1, SBNO2, SMYD5, AK6, CENPA, WDR41, SELENOF, CAPRIN1, TPX2, CMC2, FTSJ1, GUK1, CENPU, WDR1,
XYLT2, MYG1, INPP1, DSE, NUP42, AHSA1, KPNA2, ITGAE, RPS5, NUDT1, ARID4A, WDR18, MRPS34, SPPL2A, ECHS1, PDF, ATP5F1C, TGFBR1, ASNS, FUCA1, PAQR3, TRAFD1, ANAPC5, MRGBP, CAPNS1,
TPM4, GMFB, SAV1, SRSF2, PES1, TMEM222, PLK1, PALS2, DOHH, ACOT9, LY75-CD302, GTF2IRD1, IARS2, EIF3I, GINS2, RGS2, DONSON, SH3GL3, MNAT1, PARP3, FTSJ3, COQ9, CDKN1C, PSMD2, RAB9A,
TM9SF3, SKAP2, CBR3, RBM23, SKIC2, MCRS1, SAP30BP, KIF2C, ARPC5, CASP9, PSME2, DNTTIP2, CCT7, DBF4, PLEC, MAGEB2, PLIN3, TIMM9, NDC1, ARAP2, GNB2, ACOT7, TEFM, CCT6B, MAGED1,
SRP9, COMMD3-BMI1, UBE3C, POLR2L, PJA1, DDX54, CHMP1A, UQCR10, TUBA1B, ANXA3, CHMP6, FLNB, UBR7, VAMP3, ACTR1B, FSTL3, F2RL1, DCTD, PPID, NELFB, ULBP2, TSNAX, INPP4B, NOC4L, DPM2,
LRFN4, PGM1, PRPSAP2, COQ2, RRP1B, SNX6, DHX29, SLC25A11, TNFSF9, HNRNPR, OSMR, ATP5F1D, KIF2A, MIS18BP1, CLPP, MAK16, SDHAF1, IGFLR1, POLR2M, MAGI1, DEPDC1, DEAF1, SNAPC1, HSPD1, AKAP10,
ADO, GOLGA7, C1QBP, PIMREG, PPCS, CKS1B, ZNRD2, CISD1, KDM5C, RRAGA, FASTKD3, AP1AR, TIMM23, ECI2, GLB1, ENTREP3, RHOB, DYNC1I2, MPHOSPH9, DENR, FAM174C, GUF1, TPD52L2, SLIT2, NAP1L4,
COX6B1, ALDH9A1, PRPF31, KLHL21, CENPX, TMEM147, DRC9, PSME1, CENPE, MXRA7, CD58, CDK1, MIOS, ANKRD40, IFI30, MAT2B, TUBB, ZNF146, CCT5, XPNPEP1, DVL1, BICD2, CENPC, NEK7, NAPSA,
TBP, ELAVL1, ZSCAN5A, MAPK1IP1L, LRRC40, MRM2, AFG3L2, BANF1, ASPM, ARHGAP19, CLDN1, CNOT7, BCL7B, TSPAN13, SGTA, SSBP1, TMED1, YTHDF2, DEK, CCNE2, CCNI, YWHAQ, CALCOCO2, GLIPR1, MAP2K4,
CDK2AP2, BCLAF1, CAMK1, DROSHA, RFK, RAB1B, EFHD2, NNMT, MST1R, ZNF528, ASMTL, BSG, GARRE1, POLR2E, CXCL5, PM20D1, RPAP3, COX6A1, TMSB4X, PPP1CA, TUBGCP4, FOXD1, GOLPH3, ATF5, GTF2H2C,
HOXA1, FNTA, KIF20B, ACTR1A, EIF4G1, ATP5PF, GALE, TNFAIP1, BACE2, DLAT, ECD, CRK, MAP2K2, BLCAP, KCTD9, STK17A, CLNS1A, ZWILCH, GEMIN6, CYCS, RELB, FAM216A, RRM1, AAR2, TATDN2,
SAC3D1, DDX39A, WDR62, AGGF1, PAFAH1B3, CCT4, BDNF, CTNNAL1, PRKAR1A, ITPRID2, TIMM44, DCBLD2, DHFR, PTDSS2, RNF11, CNIH1, CNDP2, PSMC6, TRAPPC3, REST, TTC1, SUN2, CALCB, PSMC4, DHX15,
DNAJB6, TNFRSF10B, CHL1, SEC61A1, CCR7, TMEM134, DNAJC9, ATP6V0B, FER, PRMT3, PSEN1, HOXA10, TSC22D1, STAT3, NUP37, RABGGTA, PALB2, MEOX2, BUD23, KIAA0586, GNPDA1, ANXA2, PROCR, CHURC1-FNTB, LDHA,
R3HCC1, UTP20, GTF2E2, ARL2BP, EIF4H, SLC7A5, WDR45B, CFP, APRT, KAT5, FN3KRP, TBCB, TAF9, CDC25B, THOP1, SF3B3, CLIC4, CHUK, CDK6, PLEK2, TNPO1, CNBP, NUTF2, YBX1, UQCRC1,
ADPGK, TBC1D19, CDK16, SLC25A46, CS, RTRAF, POLDIP2, TOMM70, TTC4, POP7, TRAPPC2, IPPK, TUBB4A, AIMP2, PDSS1, IREB2, CARS1, NT5DC2, ZZZ3, CLCN5, SLC31A2, DYNLL1, NKIRAS2, ALDH2, UTP6,
PDE3B, SCARB1, NPM3, YME1L1, STAMBP, OXSM, PIGG, STK11, RNPEP, PPIE, S100A3, PIP4K2A, ANAPC10, COX10, OIP5, NIP7, USF2, BATF, RFC5, ZBED2, MED15, CSTF1, NEDD8, CKAP5, MRPS7,
RPS6KB1, MID1IP1, UPF2, MKRN2, UQCC1, S100A10, CCT6A, MAP3K2, KRT75, TNFRSF1B, RAB5C, CASP7, XRCC6, C2CD2, INSL4, PML, AVPI1, RHOA, TUBB4B, PARP2, HAUS7, LMNB2, UBC, PSAT1, MAGEC2,
ACSF2, NTSR1, ENO1, CCDC90B, PRSS2, CRTAP, USP1, SIGIRR, SIAH2, USP33, OTUD3, LGSN, SOAT1, HAX1, TMEM33, PPIP5K2, P2RY6
